Organism: Homo sapiens
Source: Enrichr library LINCS L1000 Chem Pert
Set type: genes differentially expressed after treatment with a drug or compound
Resource: https://clue.io/

Up-regulated or higher (58):
- ANK1 (ankyrin 1)
- AP2S1 (adaptor related protein complex 2 subunit sigma 1)
- ASPN (asporin)
- ATP1B1 (ATPase Na+/K+ transporting subunit beta 1)
- BAG3 (BAG cochaperone 3)
- BRD3OS (BRD3 opposite strand)
- COPS7B (COP9 signalosome subunit 7B)
- CTNNAL1 (catenin alpha like 1)
- CYP2E1 (cytochrome P450 family 2 subfamily E member 1)
- DNAJB4 (DnaJ heat shock protein family (Hsp40) member B4)
- DTNA (dystrobrevin alpha)
- DTNB (dystrobrevin beta)
- FAM182B (family with sequence similarity 182 member B)
- FASTKD5 (FASTK mitochondrial RNA regulator 5)
- HAVCR1 (hepatitis A virus cellular receptor 1)
- HLA-DRA (major histocompatibility complex, class II, DR alpha)
- HUNK (hormonally up-regulated Neu-associated kinase)
- IFNAR1 (interferon alpha and beta receptor subunit 1)
- IGHMBP2 (immunoglobulin mu DNA binding protein 2)
- ITGB1BP1 (integrin subunit beta 1 binding protein 1)
- KIF22 (kinesin family member 22)
- KLHL9 (kelch like family member 9)
- KRT18 (keratin 18)
- LMX1B (LIM homeobox transcription factor 1 beta)
- MAB21L1 (mab-21 like 1)
- MARS1 (methionyl-tRNA synthetase 1)
- MLEC (malectin)
- MPP3 (MAGUK p55 scaffold protein 3)
- MYCBP (MYC binding protein)
- NPR1 (natriuretic peptide receptor 1)
- NR3C1 (nuclear receptor subfamily 3 group C member 1)
- NR4A2 (nuclear receptor subfamily 4 group A member 2)
- NRG1 (neuregulin 1)
- PCBD1 (pterin-4 alpha-carbinolamine dehydratase 1)
- PCLAF (PCNA clamp associated factor)
- PCNA (proliferating cell nuclear antigen)
- PID1 (phosphotyrosine interaction domain containing 1)
- PLA2G2E (phospholipase A2 group IIE)
- PPP3R1 (protein phosphatase 3 regulatory subunit B, alpha)
- PRPF18 (pre-mRNA processing factor 18)
- PRPF4 (pre-mRNA splicing tri-snRNP complex factor PRPF4)
- PTMA (prothymosin alpha)
- RBKS (ribokinase)
- RPAIN (RPA interacting protein)
- SEC63 (SEC63 protein translocation regulator)
- SFN (stratifin)
- SNX11 (sorting nexin 11)
- TAF4 (TATA-box binding protein associated factor 4)
- TAPBPL (TAP binding protein like)
- TGFBR2 (transforming growth factor beta receptor 2)
- TIMP3 (TIMP metallopeptidase inhibitor 3)
- TJAP1 (tight junction associated protein 1)
- TMPRSS3 (transmembrane serine protease 3)
- TNFRSF9 (TNF receptor superfamily member 9)
- WSB1 (WD repeat and SOCS box containing 1)
- YME1L1 (YME1 like 1 ATPase)
- ZKSCAN5 (zinc finger with KRAB and SCAN domains 5)
- ZNF451 (zinc finger protein 451)

Down-regulated or lower (38):
CEP85, AGAP2, REX1BD, CEP135, ASGR2, CLDN7, AKR1C1, ABCD1, ADAMTS7, ST3GAL5, HLTF, AIMP2, BEX4, AURKA, PPIG, ATXN7L1, CCR9, HLF, CNOT8, CCDC33, ANO10, HUS1, C19orf53, HSD17B12, DLEC1,
SOX11, AP1M2, EHD1, NOL3, BAX, BABAM2, ATP9B, HCG4, NXT1, CSTF1, RASGRF1, PKLR, CENPM

Gene list: CPC002 HA1E 24H-norethindrone-10.0
